Organism: Homo sapiens
Source: Harmonizome dataset Tahoe Therapeutics Tahoe 100M Perturbation Atlas
Set type: drug perturbation
Association: gene-drug perturbation associations by differential expression of gene following drug perturbation
Measurement: gene expression by RNA-seq

Increased expression (100):
- HSPA5 (heat shock protein family A (Hsp70) member 5)
- AKAP12 (A-kinase anchoring protein 12)
- GOLGA4 (golgin A4)
- HSP90B1 (heat shock protein 90 beta family member 1)
- GARS1 (glycyl-tRNA synthetase 1)
- CHD1 (chromodomain helicase DNA binding protein 1)
- TRIM33 (tripartite motif containing 33)
- SERPINE2 (serpin family E member 2)
- BHLHE40 (basic helix-loop-helix family member e40)
- USP3 (ubiquitin specific peptidase 3)
- SNU13 (small nuclear ribonucleoprotein 13)
- FTL (ferritin light chain)
- EYA1 (EYA transcriptional coactivator and phosphatase 1)
- ERO1A (endoplasmic reticulum oxidoreductase 1 alpha)
- ATP13A3 (ATPase 13A3)
- BTAF1 (B-TFIID TATA-box binding protein associated factor 1)
- KMT2E (lysine methyltransferase 2E (inactive))
- RPL35A (ribosomal protein L35a)
- TSC22D2 (TSC22 domain family member 2)
- MSI2 (musashi RNA binding protein 2)
- LCORL (ligand dependent nuclear receptor corepressor like)
- ANKRD11 (ankyrin repeat domain 11)
- CD109 (CD109 molecule)
- CLIP4 (CAP-Gly domain containing linker protein family member 4)
- CADM1 (cell adhesion molecule 1)
- TEX10 (testis expressed 10)
- ZC3H15 (zinc finger CCCH-type containing 15)
- RABGEF1 (RAB guanine nucleotide exchange factor 1)
- LARS1 (leucyl-tRNA synthetase 1)
- RBM27 (RNA binding motif protein 27)
- PIK3C2A (phosphatidylinositol-4-phosphate 3-kinase catalytic subunit type 2 alpha)
- TPT1 (tumor protein, translationally-controlled 1)
- QKI (QKI, KH domain containing RNA binding)
- WDR43 (WD repeat domain 43)
- NUP58 (nucleoporin 58)
- EIF5B (eukaryotic translation initiation factor 5B)
- NAMPT (nicotinamide phosphoribosyltransferase)
- HILPDA (hypoxia inducible lipid droplet associated)
- TTC3 (tetratricopeptide repeat domain 3)
- RPL10A (ribosomal protein L10a)
- MLEC (malectin)
- FBXO42 (F-box protein 42)
- SEC63 (SEC63 protein translocation regulator)
- RPL36 (ribosomal protein L36)
- CDC73 (cell division cycle 73)
- DHFR (dihydrofolate reductase)
- MEMO1 (mediator of cell motility 1)
- RPL37 (ribosomal protein L37)
- TIMP3 (TIMP metallopeptidase inhibitor 3)
- NPM1 (nucleophosmin 1)
- ZNF292 (zinc finger protein 292)
- HNRNPU (heterogeneous nuclear ribonucleoprotein U)
- HPCAL1 (hippocalcin like 1)
- ESYT2 (extended synaptotagmin 2)
- UBE2E2 (ubiquitin conjugating enzyme E2 E2)
- TMF1 (TATA element modulatory factor 1)
- DHX15 (DEAH-box helicase 15)
- SPAG9 (sperm associated antigen 9)
- WDR3 (WD repeat domain 3)
- RPL11 (ribosomal protein L11)
- FAM13A (family with sequence similarity 13 member A)
- RSL1D1 (ribosomal L1 domain containing 1)
- FYN (FYN proto-oncogene, Src family tyrosine kinase)
- RPS7 (ribosomal protein S7)
- EGLN1 (egl-9 family hypoxia inducible factor 1)
- EIF3H (eukaryotic translation initiation factor 3 subunit H)
- RNF145 (ring finger protein 145)
- DHX36 (DEAH-box helicase 36)
- MTHFD2 (methylenetetrahydrofolate dehydrogenase (NADP+ dependent) 2, methenyltetrahydrofolate cyclohydrolase)
- DENND4C (DENN domain containing 4C)
- LEF1 (lymphoid enhancer binding factor 1)
- BRWD3 (bromodomain and WD repeat domain containing 3)
- ANK2 (ankyrin 2)
- MIMS1 (mitochondrial inner membrane structural 1)
- MAX (MYC associated transcriptional regulator X)
- HCN1 (hyperpolarization activated cyclic nucleotide gated potassium channel 1)
- UBE2B (ubiquitin conjugating enzyme E2 B)
- MXI1 (MAX interactor 1, dimerization protein)
- RBM25 (RNA binding motif protein 25)
- CNNM2 (cyclin and CBS domain divalent metal cation transport mediator 2)
- MINDY2 (MINDY lysine 48 deubiquitinase 2)
- IARS1 (isoleucyl-tRNA synthetase 1)
- UBA2 (ubiquitin like modifier activating enzyme 2)
- DPEP2 (dipeptidase 2)
- DYRK1A (dual specificity tyrosine phosphorylation regulated kinase 1A)
- MARK3 (microtubule affinity regulating kinase 3)
- TMEM168 (transmembrane protein 168)
- FMNL2 (formin like 2)
- CSTB (cystatin B)
- PALS2 (protein associated with LIN7 2, MAGUK p55 family member)
- RYK (receptor like tyrosine kinase)
- INTS6L (integrator complex subunit 6 like)
- EIF3A (eukaryotic translation initiation factor 3 subunit A)
- HERC3 (HECT and RLD domain containing E3 ubiquitin protein ligase 3)
- USP37 (ubiquitin specific peptidase 37)
- BZW1 (basic leucine zipper and W2 domains 1)
- NAP1L1 (nucleosome assembly protein 1 like 1)
- MLLT10 (MLLT10 histone lysine methyltransferase DOT1L cofactor)
- FNBP1L (formin binding protein 1 like)
- SSBP2 (single stranded DNA binding protein 2)

Decreased expression (100):
- VIM (vimentin)
- GAPDH (glyceraldehyde-3-phosphate dehydrogenase)
- UBC (ubiquitin C)
- FMN1 (formin 1)
- FNDC3B (fibronectin type III domain containing 3B)
- ICAM1 (intercellular adhesion molecule 1)
- PABPC1 (poly(A) binding protein cytoplasmic 1)
- PKM (pyruvate kinase M1/2)
- SQSTM1 (sequestosome 1)
- FLNA (filamin A)
- SERPINA3 (serpin family A member 3)
- IMMP2L (inner mitochondrial membrane peptidase subunit 2)
- EEF2 (eukaryotic translation elongation factor 2)
- CCND1 (cyclin D1)
- ENO1 (enolase 1)
- NDRG1 (N-myc downstream regulated 1)
- TM4SF1 (transmembrane 4 L six family member 1)
- PHLDA1 (pleckstrin homology like domain family A member 1)
- POTEF (POTE ankyrin domain family member F)
- NAV2 (neuron navigator 2)
- TXNRD1 (thioredoxin reductase 1)
- ANKRD1 (ankyrin repeat domain 1)
- TMSB10 (thymosin beta 10)
- CD44 (CD44 molecule (IN blood group))
- GBE1 (1,4-alpha-glucan branching enzyme 1)
- PCBP2 (poly(rC) binding protein 2)
- LDHA (lactate dehydrogenase A)
- LOC112694756 (uncharaterized LOC112694756)
- AHNAK (AHNAK nucleoprotein)
- FRMD4A (FERM domain containing 4A)
- ABL2 (ABL proto-oncogene 2, non-receptor tyrosine kinase)
- SPARC (secreted protein acidic and cysteine rich)
- RPS27A (ribosomal protein S27a)
- RUNX1 (RUNX family transcription factor 1)
- ACTG1 (actin gamma 1)
- GALNT2 (polypeptide N-acetylgalactosaminyltransferase 2)
- MT2A (metallothionein 2A)
- FLNB (filamin B)
- SIPA1L1 (signal induced proliferation associated 1 like 1)
- MYH9 (myosin heavy chain 9)
- NOTCH2 (notch receptor 2)
- ZBTB20 (zinc finger and BTB domain containing 20)
- ACTN4 (actinin alpha 4)
- DCBLD2 (discoidin, CUB and LCCL domain containing 2)
- WWTR1 (WW domain containing transcription regulator 1)
- HNRNPA2B1 (heterogeneous nuclear ribonucleoprotein A2/B1)
- FHIT (fragile histidine triad diadenosine triphosphatase)
- EMP1 (epithelial membrane protein 1)
- FN1 (fibronectin 1)
- CTNNA1 (catenin alpha 1)
- ATXN1 (ataxin 1)
- PRELID2 (PRELI domain containing 2)
- SPTBN1 (spectrin beta, non-erythrocytic 1)
- ACTN1 (actinin alpha 1)
- BPTF (bromodomain PHD finger transcription factor)
- MAP4 (microtubule associated protein 4)
- SFTPA2 (surfactant protein A2)
- ASPH (aspartate beta-hydroxylase)
- FRMD5 (FERM domain containing 5)
- PARP14 (poly(ADP-ribose) polymerase family member 14)
- ANKRD28 (ankyrin repeat domain 28)
- HMGA1 (high mobility group AT-hook 1)
- ANXA2 (annexin A2)
- ANGPTL4 (angiopoietin like 4)
- IFI16 (interferon gamma inducible protein 16)
- BCAS3 (BCAS3 microtubule associated cell migration factor)
- TBC1D5 (TBC1 domain family member 5)
- ADAR (adenosine deaminase RNA specific)
- HDAC9 (histone deacetylase 9)
- HIVEP2 (HIVEP zinc finger 2)
- B2M (beta-2-microglobulin)
- FUS (FUS DNA/RNA binding protein)
- IFI6 (interferon alpha inducible protein 6)
- CTSB (cathepsin B)
- AKT3 (AKT serine/threonine kinase 3)
- SLC39A11 (solute carrier family 39 member 11)
- FOXP1 (forkhead box P1)
- PLEC (plectin)
- RBM39 (RNA binding motif protein 39)
- MSN (moesin)
- RASAL2 (RAS protein activator like 2)
- TBL1XR1 (TBL1X/Y related 1)
- IL1RAPL1 (interleukin 1 receptor accessory protein like 1)
- RNF213 (ring finger protein 213)
- MYCBP2 (MYC binding protein 2)
- BRD4 (bromodomain containing 4)
- NEDD4L (NEDD4 like E3 ubiquitin protein ligase)
- ASPM (assembly factor for spindle microtubules)
- PRRC2B (proline rich coiled-coil 2B)
- BBX (BBX high mobility group box domain containing)
- SOD2 (superoxide dismutase 2)
- MCL1 (MCL1 apoptosis regulator, BCL2 family member)
- CORO1C (coronin 1C)
- PITPNC1 (phosphatidylinositol transfer protein cytoplasmic 1)
- OSBPL10 (oxysterol binding protein like 10)
- EXOC6B (exocyst complex component 6B)
- LINGO2 (leucine rich repeat and Ig domain containing 2)
- DYNC1H1 (dynein cytoplasmic 1 heavy chain 1)
- TENM3 (teneurin transmembrane protein 3)
- RHOA (ras homolog family member A)

Set: Loperamide (hydrochloride)_SK-MEL-2
Loperamide (hydrochloride) perturbation in SK-MEL-2 cell line (Tahoe Therapeutics)
